Organism: Rattus norvegicus
Source: Enrichr library DrugMatrix
Set type: genes differentially expressed in rat or human cells and tissues after a compound
Resource: https://ntp.niehs.nih.gov/drugmatrix/

Up-regulated or higher (318):
Cyp1a2 Dusp3 Coq3 Tacr1 Asic3 Smcp S100g Tmed9 Ldha Orm1 Gchfr Apoa1 Nlgn2 Fgf9 Tmem9b Kynu Rbm8a Ahcy Cuta Kdelr1 Adh1c Cycs Mlycd Serpina11 Eif4a1
Cyp2c11 Acy1 Bkgd Helz2 Agt Cyp3a18 Csad Reep6 Smim14 Decr1 Akr1a1 Pgm1 Ninj1 Plg RGD1565157 Sult1a1 Hpn Gcgr Srm Fgb Nr1h4 Akt2 Pnrc1 Ndufb8 Mdh1
Araf Hypk Mrps14 Tmem205 Atp5pb Lrp11 Mrpl15 Akap8l Fetub Furin Mpst Ndufa3 Acp2 Rps7-ps20 Fasn Grpel1 Snrnp25 Khk Sgta Calm3 Cox5a Popdc2 Nqo1 Apoc1 Tfrc
Lamtor1 Psmd2 Uqcrc2 Cyb5a Gckr Pcyt2 Ndufs2 Gfer LOC120101643 Chst10 Maob Aadat Dgat2 Erp29 Tmem150a Abi1 Qprt Fahd2a Sqor As3mt Atp5mc2 Cfl1 Dohh Tpt1 Lamtor4
Masp1 Fbxw5 Rfk Tln2 Mrpl18 Serpina3n Cebpa Cdo1 Nherf1 Azgp1 Mbl1 Tmem53 Bola3 Cd14 Ndufa5 Esd Atp5f1d Ppif LOC120102456 G0s2 Dstn Hsd17b12 Rdh16 Nr1h3 Gck
Cfi Msrb1 Rps15 Slc25a3 Hsd17b10 Katnbl1 Fah Dmgdh Gamt Tspan31 Psme1 Ppp4r3a Rab5if Abhd8 Sert1 Uqcrh Ak3 Atp5mc1 Xylb Hao2 Cth Ndufv2 Ftcd Urah Hsd17b6
Rps11 Slc22a7 Gsta3 Cbs Ghdc Apoe Cyp4f6 Pop5 Rbis Mrpl53 Tsc22d1 Vtn Sod2 Acly Dcxr Irak1 Me1 Rpl39 Vamp4 Shfl Mpnd Slc22a1 Ccdc12 Raly Ppa1
Os9 Akt1 Samm50 Atp5f1c Bsg Ybx1 Cyp51 Exosc4 Col18a1 Fbp1 C1h11orf98 Nrbp2 Chka Rnf8 Phlda3 Rpsa Fabp2 Ece1 Plbd2 Btf3 Hrg Stard10 Ca5a Mrps5 Shmt2
Slc22a18 Cyp2c22 Hebp1 Pdk2 Fabp1 Pdia4 Nme2 Pmvk Acads Apoa2 Canx Chchd3 Pfkfb1 Bcap31 Tsku Agpat2 Rab11a Rnasek Fh Nnt Otc Kdelr2 Chpt1 Cideb Spp2
Hmga2 Fmo5 Ndufs6 Ethe1 Serpini2 P4hb P2ry2 Glod5 Unc5a Sumo3 Slc37a4 Selenbp1 Uox Prodh1 Ppdpf Ccnl1 Comt C1qa Crem Tmem97 Pgk1 Lcat Sephs2 Mif Slc27a2
Sigmar1 Apoa5 Ctbs Csrp1 Fam162a Atp5mc3 Bckdhb Insig2 Gls2 Lipc Sts Rpl32 Hadh C1h19orf12 Eef2 Abhd14b Nptxr Mrpl27 Vkorc1 Mdh2 Slc25a10 Ndfip1 Sult2a1 Cyp3a23-3a1 Lamtor2
Ncln Cd63 Serpina3m Abcc6 Chdh Acss2 Cisd3 Clp1 Shb Nit2 Gldc Gnmt Timm13 Vps51 Bmp1 Prdx1 Ldhal1 Tuba1b Ndufb7 Hspe1 Pnp Pgls Ptcd3 Sult1e1 Psmb3
Upb1 Timm23 Manf Myh9 Atp5po Hhex Acta2 Rnf139 Gjb1 Xpc Nme1 Arap1 Lsr Timm10 Atp5mf Acaa2 Pah Itpa

Down-regulated or lower (282):
Ubr7 HIAT1 Lage3 Acox1 Hacd2 Adi1 CES5 Tat Btg2 Hp Tmem14c Mrpl16 Gc Fcna Cavin3 Gjd2 Rps8 Ccl6 Kat2b Psmc2 C5h1orf50 Acsl4 Dst Herpud1 Pigr
Nupr1 Clic2 Amfr Prps1 Snx5 Ccng1 Plk2 Mgmt Psme4 Pxmp2 Babam2 Cxxc5 Zfp36l1 Klf9 Sar1b Mrfap1 HSD3B Aldh6a1 Sds Plpp3 Mat1a Rrp7a Acat1 Wfdc2 Pitpnb
Ddx24 Acadvl Copz1 Fcf1 Tcp1 Cib2 Itm2c Dram2 Txn1 Mtarc2 Cops4 Hsd17b2 Ehhadh Snw1 Adipor2 Prph Hspa8 Naxd RGD1309362 Ces1c Abtb2 Rpl10 Vps25 Pabir1 Serf2
Cars1 Ube2b Isca2 Aifm1 Unc50 Timm8a1 Ang Banf1 Amacr Tmem256 Chmp5 Itih4 Acaa1b Rps3a Ctsh Ube2z Hspa5 RGD1564906 Sars1 Serpina3c UGT1A6 Cul3 Hmgn1 Idi1 Cdh1
Zfand6 Aldh3a2 Zfp638 Zfp36 Slc40a1 Sod1 Alb Capn15 Gsta2 Stmn1 Icam1 Pgap6 H1f0 Egfr Acadm Rps17 St3gal6 Son C9 Spcs3 Cyp2c6 Osgin1 Atp6v0b G6pc1 Lman1
Psma5 Zeb1 Selenof Rpl18 Hacl1 Pon1 Mgst1 Gorasp1 Gda Dpys Gk Tram1 Pemt Jade1 Cpn1 Inmt Inpp5b Rarres2 Sdhb Abcb11 Mgat3 Ly86 Mims1 Cdc42 Cpb2
Fbxo9 Ammecr1l Psmb7 Serpind1 Pgcka1 Fam98a Pxmp4 Slc38a2 Gpha2 Rai14 Aox1 Cyp2e1 Fads1 Ubl3 Kcna2 Tprg1l Kctd6 Sf3b2 Cpt1a Slk Prdx4 Enpp2 S100b Cdc50a Vegfa
Atp6v1c1 Prpsap2 Pts Klkb1 Msmo1 Secisbp2l Rpl6 Nipsnap3a Fabp7 Pgrmc1 Ccdc167 Ubl4a Crot Ugp2 Map2k5 Srd5a1 Mrps33 Cisd1 Tmed10 Smagp RGD1561181 Bri3 Mfsd2a Uxt Rpl23
Insyn1 Npm1 Stbd1 Rnase4 Adtrp Rcl1 Sc5d Pck1 Scn4a Gbe1 Adh4 Gstt3 Pkig Glyatl2 Taldo1 Depp1 C2 Acadl Slc17a5 Ephx1 Nrep Dus1l Gars1 Glul Eif5
Rpl12 Prodh2 Tmem183a Coa5 Retsat Ddc Stac3 Cops9 Rnf10 Slco2b1 Itih3 Ca3 Jun Swi5 Pccb SULT1C1 Slc25a25 Gdf15 Srsf5 Clk4 Use1 RT1-Da Ankrd13c Rbbp7 Mgat4b
Anapc11 Marchf6 Apcs Mrpl28 Cp Akr7a3 Dusp2 Slc10a1 Lamp2 Hspb3 Enc1 Alcam Nfe2l2 Peli1 Psmd13 Selenop Tyrobp Cxcl12 Ugt2b15 Plau Emc3 Acsl1 Ubqln1 Eef1b2 Pdia3
Rpl10a C4bpb Alad Serpina10 Pacc1 Clpx Mmp2

Gene list: Mebendazole-714 mg/kg in Corn Oil-Rat-Liver-1d
